Organism: Homo sapiens
Source: Harmonizome dataset LINCS L1000 CMAP Signatures of Differentially Expressed Genes for Small Molecules
Set type: small molecule perturbation
Association: gene-small molecule associations by differential expression of gene following small molecule perturbation
Measurement: gene expression by L1000 assay

Increased expression (75):
ENAH ARMCX2 JCHAIN SERPINE2 VTCN1 H2AC6 XIST NEFH G0S2 RCBTB2 NT5E SPDEF ZNF589 NIBAN1 SFRP1 FLRT2 CAV1 MMP9 CRELD2 1060P11.3 SCGB2A2 CD74 DEPTOR WNT5A PTK2
KLHL9 VLDLR CD9 HERPUD1 GAS6 MDFIC IPO13 HSP90B1 GNA15 CRABP1 TRIM2 CCNA1 IGFBP5 NLGN4X DDIT4 PCK1 DENND1B SLC5A3 EPAS1 CTSZ DPYSL3 CHN2 FHOD3 ITGA6 PCSK5
ANXA1 HLA-DRB1 CDC42EP3 NR1H2 RGCC AGL IL1B OPN3 PLAU PDE4B S100A9 LOXL1 MAN2A1 KCNK3 TIMP2 GYPC H2BC5 H2BC8 COL4A2 DKK3 LPAR6 SOCS2 MZB1 MME MYOF

Decreased expression (31):
AASDHPPT APLP2 CHPT1 CLU COL2A1 CXCL5 DHRS2 DKK1 FABP5 FOS GPC3 GRIA2 IL1R2 KRT10 MAGEA12 MAGEA3 MAGEA6 MTCL1 MYCBP NNMT PCDH9 PLA1A PLEKHB1 SLC12A2 SLC35F2
SPINK1 TFF1 TLCD3A TMEM97 TP53 TRAK1

Set: BRD-K07005393_-666_HEPG2_6.0_h_10.0_um
